Organism: Homo sapiens
Source: Enrichr library Sciplex Drug Perturbation Signatures 2025
Set type: genes differentially expressed after treatment with a drug or compound
Resource: https://jaspar.elixir.no/

Up-regulated or higher (499):
AAMDC, ABHD12, ABHD17B, ABI1, ACACA, ACAD10, ACER3, ACIN1, ACO2, ACTR3C, ACVR1, ADAM17, ADAMTS19, ADARB1, ADCY1, AGPAT3, AGR2, AHCYL1, AHCYL2, AHNAK, AK2, AKAP9, ALCAM, AMBRA1, AMZ1,
ANAPC5, ANK3, ANKLE2, AP1G1, APP, APPBP2, ARB2A, ARF1, ARHGAP24, ARHGAP5, ARHGEF28, ARID2, ARK2N, ARL6IP5, ARMH4, ASH1L, ATG12, ATG5, ATOSA, ATP1B1, ATP2A3, ATP6V0B, ATP6V1E1, ATP6V1G1, ATXN1,
ATXN7, AUP1, BAG3, BAZ2A, BBS9, BCAP31, BCAR3, BCAS3, BCL2, BCL2L1, BPTF, BRAF, CALCR, CAND1, CAPN7, CARM1, CASK, CBR4, CCAR1, CCN5, CCSER1, CCT4, CD2AP, CD44, CERT1,
CFAP161, CFLAR, CHCHD3, CHD8, CHD9, CHPT1, CKAP4, CLIP1, CNBP, CNKSR3, COA1, CORO1B, COX6A1, COX7A2L, CPAP, CRTC1, CSDE1, CSNK1A1, CSTPP1, CTDSPL, CUX1, CXXC5, CYP1B1, CYTH1, DCDC2,
DCPH1, DDHD1, DDX17, DEPTOR, DHCR7, DHFR, DHTKD1, DHX29, DIAPH1, DIDO1, DIP2B, DIP2C, DNAJC13, DNAJC5, DNM2, DNMBP, DNPEP, DPP10, DRAM1, DSCAM, DSG2, DST, DYNLRB1, EEA1, EEIG1,
EFCAB14, EIF2AK1, EIF3A, EIF4G3, ELMOD3, ELOVL2, ELOVL6, EPS15, ERBB4, ERBIN, ERG28, ERMP1, ESR1, EXOC6B, FAF1, FAF2, FAM222B, FARS2, FASN, FBP1, FBXL17, FBXO42, FGD4, FIGN, FRS2,
FTL, G3BP2, GAN, GANAB, GATAD2B, GIGYF2, GLCCI1, GLCE, GLE1, GLG1, GNB1, GON4L, GPBP1L1, GPC6, GPD2, GPR107, GRB2, GREB1, GREB1L, GSE1, GSPT1, GULP1, GUSB, H2AC6, H2BC8,
HADHA, HARS1, HCFC1, HDGF, HECW2, HELZ, HERC4, HIF1A, HIVEP1, HIVEP3, HMGB1, HMOX2, HNRNPUL1, HOOK2, HP1BP3, HS6ST1, HSP90AB1, HSPH1, HYOU1, ICMT, IFT140, IGFBP5, INPP4B, INTS6, INVS,
IP6K1, ITGAV, ITPR2, ITSN1, KANSL1, KAT6A, KAT7, KCMF1, KDM2A, KDM4B, KDM6A, KIF13A, KMT2C, KPNB1, KRT18, KRT19, KTN1, LAPTM4B, LARGE1, LARP4, LGALS12, LLGL2, LMBR1, LOC112694756, LPCAT1,
LRBA, LRCH3, LRRC37A3, LSM14A, LTBP1, LUC7L, LURAP1L, LY6E, LYPD6, MACF1, MACROD1, MACROD2, MAL2, MALRD1, MAN1A1, MAP2K5, MAP3K3, MAP3K7, MAP4K3, MAPK14, MAPKAPK5, MAZ, MB21D2, MBOAT1, MCCC2,
MED12, MED13, MIB1, MIDN, MINDY2, MMAB, MPP2, MPP7, MROH1, MRPL57, MSI2, MSL2, MUC1, MUC16, MYCBP2, MYO1E, MYOF, N4BP2L2, NAALADL2, NAT8, NAV1, NBEAL1, NCEH1, NCOA1, NCOA4,
NCOA6, NCOR1, NECTIN1, NEK7, NELFA, NF1, NOL8, NOS1AP, NPNT, NR2F2, NRF1, NRG3, NRIP1, NUCB2, OPHN1, OS9, OSBPL2, OSBPL8, OTUD4, P4HB, PACS1, PAFAH1B1, PAPOLA, PARD3, PARD3B,
PARP16, PBX3, PCDH9, PCNX4, PDCD6, PDE6D, PDE7A, PDZRN3, PERP, PHF21A, PIAS1, PIBF1, PIGU, PITPNC1, PKIB, PKM, PKNOX1, PLCB4, PLCXD3, PLEKHA7, PLXDC2, PLXND1, PMEPA1, PNPLA8, POGZ,
POLA1, POMT2, PPIB, PPM1A, PPP1R10, PPP6R3, PRKCE, PRKD2, PRPF38B, PRXL2A, PSD3, PSMD1, PSMD11, PSMD2, PSPC1, PTBP2, PTBP3, PTPN13, PTPN2, PTPRA, QKI, RAB6A, RABAC1, RABEP1, RABIF,
RAD51B, RAMP3, RB1CC1, RBM15, RBM33, RBM47, RBM6, RBM8A, RC3H1, RCAN2, RET, RGS6, RHOBTB3, RNASE3, RNF10, RNF213, RPRD1A, RREB1, RSF1, RTN3, RUSC2, SASH1, SATB2, SCAF11, SCAP,
SCARB1, SCD, SEC13, SEMA3C, SETD2, SETD5, SFI1, SFXN2, SH3BP5, SIAH2, SLC10A7, SLC12A2, SLC19A2, SLC24A3, SLC25A29, SLC2A1, SLC30A9, SLC35B1, SLC35D4, SLC35E1, SLC35E3, SLC39A6, SLC39A7, SLC39A9, SLC44A1,
SLC71A2, SMARCC1, SMG6, SMYD3, SNX13, SNX29, SOS1, SOS2, SP3, SPATA17, SPATS2, SPIDR, SPOPL, SPTSSB, SRGAP1, SSH1, STARD10, STC2, STK24, STK38, STRBP, SULF2, SUPT20H, SUSD6, SYTL2,
SYTL4, TACC1, TACSTD2, TAF15, TAF7, TASOR, TASP1, TBC1D12, TBC1D22A, TBC1D9, TBCA, TBX2, TCFL5, TENT2, TFF1, THAP4, THSD4, TIMP1, TKT, TLK2, TM9SF2, TM9SF3, TMCC1, TMED2, TMED4,
TMED8, TMEM135, TMEM33, TMEM59, TMEM64, TNKS, TNKS2, TNRC18, TNRC6C, TOP2A, TPD52L1, TPST1, TPX2, TRAM2, TRANK1, TRAPPC9, TRIO, TTC3, TTC6, TXNIP, UBA1, UBA2, UBE4B, UBL3, UBR5,
UGCG, UIMC1, USP32, USP34, VDAC1, WASHC4, WWOX, XBP1, YARS1, YLPM1, ZBTB1, ZBTB11, ZBTB20, ZDHHC16, ZDHHC9, ZFAND3, ZFC3H1, ZFYVE21, ZMYM4, ZNF394, ZNF609, ZNF75A, ZNRF2, ZSWIM6

Down-regulated or lower (500):
ABCA5, ABCF1, ABHD2, ABL1, ABL2, ACTG1, ACTN4, ADIPOR2, ADNP, ADPGK, AGAP1, AHI1, ANGEL1, ANP32B, AP2M1, APBB2, APRT, AREG, ARHGAP1, ARHGAP32, ARHGDIA, ARID1B, ARL15, ARMC8, ARMC9,
ARNT2, ARPC2, ARTN, ASAP1, ASCC3, ASPM, ATAD2, ATG7, ATP2C2, ATP6V0E1, ATP9A, ATXN7L1, AUTS2, B4GALT1, BCAS1, BCL2L11, BLZF1, BMPR2, BRCA1, BRD4, BRIP1, BZW2, C1QTNF6, CABLES1, CACNG4,
CACUL1, CADM1, CAMSAP2, CAPNS1, CAPZB, CARNMT1, CASP2, CBX4, CCDC125, CCDC14, CCDC170, CCDC6, CCND1, CCNT2, CCT2, CD46, CD58, CDC123, CDC14A, CDH18, CDYL, CENPE, CEP89, CERS6, CHCHD2,
CHD7, CHLSN, CHML, CHMP1A, CHURC1, CLASP1, CLINT1, CLNS1A, CLTA, CMC2, COBLL1, COL4A5, COL5A1, COPE, COX8A, CPA6, CRK, CRTC3, CTCF, CTNND2, CTSD, DAAM1, DCAF10, DCAF7, DCP2,
DCTN5, DDAH1, DDX42, DEK, DENR, DEPDC1B, DLG1, DLG5, DNAJC11, DNMT1, DOP1B, DSPP, DSTN, DSTYK, DTD1, EDF1, EEIG2, EGR1, EHBP1, EHD1, EIF1, EIF3B, EIF3D, EIF4B, EIF4G1,
EMCN, ENO1, ENOSF1, EPB41L5, EPC1, EPN2, ERBB3, ERC2, ESYT1, ETF1, EVI5, FAM120A, FAM168A, FANCA, FARP2, FAU, FBXO11, FERMT2, FLNA, FMN1, FOS, FOXA1, FOXO3, GABPB1, GAPDH,
GATAD2A, GCC2, GNB2, GNPDA1, GPATCH2, GRHL2, GTF2I, GTF2IRD1, H2AJ, H3-3B, HACD3, HIBCH, HIPK1, HIVEP2, HMCN1, HNRNPAB, HOOK1, HPCAL1, HSP90AA1, HSPA4, HSPB1, HUWE1, IDH2, IDS, IFI27,
IFI6, IFITM3, IMMP2L, INTS8, IQGAP1, IRF3, ITGA2, ITGB1, ITGB4, ITGB6, JAK1, JARID2, JUP, KANK2, KAZN, KCNK6, KCNMA1, KIAA1217, KIF20B, KRT8, KRT80, KYNU, LARP4B, LDLR, LDLRAD3,
LDLRAD4, LIN7A, LITAF, LMAN2, LMNA, LONRF2, LPP, LRP10, LRP1B, LRP6, LRRC1, MACC1, MAGED2, MAGT1, MAML3, MAP3K20, MAP3K5, MAP4K4, MAP7, MAPKAPK2, MARK3, MASTL, MDM2, MED13L, METTL8,
MICAL3, MICU2, MIDEAS, MKI67, MLEC, MLLT10, MLPH, MRPL13, MRPS34, MTDH, MTHFD1L, MTMR1, MTSS1, MYH14, MYH9, MYO5A, MYO5C, MZT2B, NCAPD2, NCKAP5, NCOA2, NCOR2, NEBL, NEDD8, NFX1,
NHERF1, NHP2, NHS, NIBAN2, NINL, NME1, NOCT, NOP58, NR4A1, NR4A3, NRP1, NSA2, NSMAF, NT5DC1, NUCKS1, NUMA1, NUMB, NUP153, NUP160, NUP98, ODR4, OGA, OSBPL10, PABPC1, PACS2,
PAICS, PAPSS2, PARD6B, PAWR, PCDH7, PCSK6, PDXK, PFDN4, PFKFB3, PFN1, PHB2, PHF14, PIGL, PKN2, PLEKHA5, PLEKHF2, PLEKHH1, PLOD3, PLXNA4, POLR2A, POLR2L, POM121C, POTEF, POU2F1, PPDPF,
PPM1G, PRAG1, PRDX5, PRIM2, PRKAR2A, PRKCH, PRKCSH, PRKRIP1, PRR12, PRRC2B, PSME1, PSME4, PTGES3, PTMS, PUM2, QRICH1, R3HDM1, RAB10, RAB14, RAB22A, RAB31, RABGAP1L, RACK1, RAD23B, RALY,
RANBP9, RASA2, RBM3, RBMX, RBSN, RERG, RHEB, RHPN2, RMND1, RNF168, RNF216, RNF24, RPL10A, RPL11, RPL12, RPL13A, RPL15, RPL18A, RPL23, RPL28, RPL30, RPL32, RPL34, RPL35, RPL35A,
RPL36, RPL37, RPLP0, RPLP1, RPLP2, RPN1, RPS11, RPS14, RPS16, RPS19, RPS2, RPS20, RPS27A, RPS3, RPS5, RPS6, RPS6KB1, RPS7, RPS8, RPS9, RRP1B, RSL1D1, RTF2, RTN4RL1, RYK,
S100A11, SAMD4A, SARS2, SBF2, SCLT1, SDK1, SEL1L, SELENOS, SEPTIN9, SERBP1, SERPINA3, SETBP1, SH3RF1, SHANK2, SHISA9, SHROOM3, SIDT1, SIL1, SKA2, SKIL, SKP1, SLC20A2, SLC25A2, SLC25A21, SLC35D2,
SLC3A2, SLC4A7, SLC7A2, SLC9A7, SLCO3A1, SMAD3, SMC4, SMURF1, SNRPD2, SNX4, SNX5, SPAG9, SPPL3, SPRED2, SPTBN1, SPTLC2, STAG2, STAT1, STAU1, SUPT16H, SYAP1, SYNE2, TACC3, TAF1, TANC2,
TBC1D14, TBL1X, TENM3, TET2, TFDP2, TFRC, TGOLN2, THBS1, THRB, TIAM1, TLN1, TMEM120B, TMEM131, TMEM150C, TMEM164, TMEM165, TMEM9, TMOD3, TMPO, TMSB10, TNRC6A, TOPBP1, TP53, TPI1, TPM1,
TPM3, TPM4, TRA2A, TRA2B, TRAF3, TRIM56, TRIOBP, TRPM7, TRPS1, TSEN2, TSPAN14, TTF2, TTLL10, TUBA1B, TUG1, TXN2, TYW1B, UBA52, UBAP2, UBB, UBE2H, UBE2Z, UBTF, UGDH, URI1,
USP36, USP37, UVRAG, VAPB, VCL, VCP, VEZT, VMP1, VPS13D, VPS72, WDPCP, WEE1, WRN, XRCC5, XRN2, YDJC, YWHAZ, ZCCHC14, ZCCHC7, ZFP36L1, ZKSCAN1, ZNF217, ZNF518A, ZNF791, ZNRF1

Gene set: MCF7 SL-327 10NM 24H
